Aclidinium
Homo sapiens, Enrichr library LINCS L1000 Chem Pert Consensus Sigs

Set type: genes differentially expressed after treatment with a drug or compound
Resource: https://maayanlab.cloud/sigcom-lincs/#/Download

Up-regulated or higher (247):
A2M, ABCE1, ACAT2, ADAMTSL3, ADGRG2, AKR1C1, AKR1C2, ALOX15B, AMIGO2, ANOS1, AOPEP, AR, ARG2, ARHGEF10, ARNT2, ASPN, AURKB, AUTS2, BCAT2, BGN, BOP1, BPHL, BRIX1, BTG3, C1QA,
C2CD5, CADM1, CALML3, CAMSAP2, CANT1, CASD1, CASP3, CCL19, CCNF, CCP110, CD1A, CD1E, CD320, CD55, CDC25A, CDC25B, CDC6, CDKN2A, CDS2, CEACAM5, CHI3L2, CHN1, CIAO3, CNIH4, CNN3,
COL4A5, COL4A6, CP, CR2, CREB1, CTBP2, CTSC, CXCL13, CXCL14, CXCL2, CXCL9, CYB5A, CYP4B1, DEGS1, DEK, DNAJA3, DNM3, DOCK4, DPT, DPYSL3, DSE, DTL, DTX4, EDNRA, EDRF1,
EIF1AY, EIF3B, ELOVL4, ELP1, EPHX3, EXPH5, EXT1, FASN, FASTKD3, FBXO28, FEN1, FGFR1, FIS1, FKBP4, FRZB, FZD2, G3BP1, GAL, GINS1, GNMT, GPRC5A, GSPT2, GUCY1A1, HELLS, HLA-DQA1,
HLA-DQB2, HOMER2, HOXB6, HPGD, IARS2, ICE1, IL7R, INAVA, ING3, INPP5A, IPO9, ITGA8, JCHAIN, JMJD6, KCNK3, KDM5D, L1CAM, LEPROTL1, LGALS3BP, LGSN, LIMCH1, LMO3, LPL, LRIG1, MAGED1,
MAK16, MAP7, MAP7D1, MCM10, MCM3, MCM5, MCM6, MCM7, MEST, MICAL2, MMP13, MMP2, MOXD1, MRPL15, MTRR, MTUS1, MYH10, NCAPD3, NDUFS2, NDUFS6, NEDD9, NOL11, NOP56, NR2F6, NUP85,
NVL, NXN, ODC1, PAFAH1B1, PAK1IP1, PAXIP1, PCNA, PDE10A, PDLIM3, PDZD2, PEG10, PHTF2, PIP, PLEKHM1, PLXNC1, PMM2, POLE2, POLR3G, POMZP3, PON3, POP7, PTP4A3, PTPN13, PTPRC, PWP1,
RAPGEF2, RBPMS, RET, RFC3, RFTN1, RGS3, RIN2, RNF115, ROCK2, RRP15, RTN1, RTN2, S100A2, SCGB1A1, SCGB1D2, SCGB2A2, SDHA, SELENOP, SFN, SFTPA2, SFTPB, SFTPC, SFTPD, SHC1, SIRT3,
SIX1, SLC29A1, SLC2A1, SLC30A1, SLIT2, SMAD1, SMC5, SNRNP25, SPP1, SPRY1, SRD5A1, SRM, STAP1, STIMATE, STUB1, SUSD4, SUV39H1, TACC2, TDO2, TENT4A, TGFBI, THAP11, TIMM17A, TK1, TM9SF3,
TMEM165, TMEM176B, TMEM45A, TMPO, TMPRSS3, TNFRSF21, TNS3, TOP2A, TRIM14, TRIO, TWIST1, TXNDC9, UBB, UCK2, USP21, UTP25, VCAM1, WT1, YME1L1, ZNF395, ZNF750, ZWINT

Down-regulated or lower (244):
ABCC5, ACE2, ACTC1, ADAMTS1, ADD3, AGT, AHNAK, AK4, AKAP12, AKAP7, ALCAM, ALDH1A2, ALDOB, AOC1, APOA1, APOBEC3G, APOC2, AREG, ARHGEF3, ARMCX6, ASRGL1, ASS1, ATP5MC2, AZU1, CA2,
CALB1, CAPG, CAPN1, CAPN3, CARMIL1, CASP10, CAST, CCNB1IP1, CCNG1, CDC42, CDH2, CDKN1A, CES3, CFD, CHRDL1, CIB1, CLDN10, CLDN7, CLEC11A, COL18A1, COX4I1, CRYAB, CRYL1, CSNK2A2, CST3,
CSTA, CTSG, CTSH, CXCL8, CYBA, DAXX, DDIT4, DEFA4, DEFB1, DHRS3, DHRS9, DLST, DOK5, DPEP1, DRC9, E2F2, ECM1, EDN3, EEIG1, EFHD1, EGR1, EIF2S3, EIF5A, EMP3, ENO2,
EPCAM, ERAP2, EREG, EVI2A, EYA2, F2RL1, FCGBP, FCN1, FGF13, FGFR3, FGFR4, FOSB, FTH1, FXYD5, G0S2, GAD1, GALNT12, GALNT3, GATM, GDF15, GM2A, GOLGA8A, GOLGA8H, GPER1, GPM6A,
GRAMD2B, GRN, GSDME, GSTZ1, GYPC, HIGD2A, HMG20B, HMGA1, HOMER1, ID4, IFITM1, IFITM2, IGBP1, JAM2, KCNJ16, KCTD12, KDM3A, KLF2, KLHL24, LAMA3, LASP1, LCN2, LEPR, LETMD1, LGALS3,
LOX, LTBP3, MAFB, MAGED2, MAN1A1, MAN2B2, MAP1LC3B, MAP2K5, MICAL1, MMP3, MS4A3, MST1, MSX1, MT1E, MT1F, MT1G, MT1H, MT1HL1, MT1M, MT2A, NDRG1, NEU1, NPC2, NR3C1, NRN1,
NT5E, NUPR1, OLFM4, OLIG2, OPHN1, PAN2, PCK2, PDZK1, PEG3, PHACTR1, PHF1, PHLDA1, PI3, PILRB, PJA2, PLA2G2A, PLBD1, PLIN3, PODXL, PPP2R3C, PROM1, QPCT, RAB21, RARRES1, RBKS,
RBM34, RBP1, REG1A, REG3A, RGS2, RIPK2, RMND1, RNASET2, RNF128, RNH1, RPL36, RRAGD, RUBCNL, S100A10, S100P, SALL1, SAT1, SATB2, SCD, SCD5, SEL1L3, SERPINA3, SERPINA5, SERPINB2, SERPINE2,
SFRP1, SH3YL1, SKAP2, SLC15A2, SLC1A1, SLC2A3, SLC37A4, SLC4A4, SLC67A1, SLC75A1, SLC7A1, SPATA20, SPINT2, SSR3, SST, ST14, STC1, STC2, STOM, STX3, TAF10, TARBP1, TDRD7, TFF1, TFPI,
TGFA, TGIF1, TNFAIP3, TP53, TPD52L1, TPK1, TPP1, TSC22D2, TSPO, TXNIP, UGCG, UGT2B28, VAMP8, VAT1, VCAN, YPEL5, ZEB2, ZNF165, ZNF91
